Organism: Homo sapiens
Source: Harmonizome dataset LINCS L1000 CMAP Signatures of Differentially Expressed Genes for Small Molecules
Set type: small molecule perturbation
Association: gene-small molecule associations by differential expression of gene following small molecule perturbation
Measurement: gene expression by L1000 assay

Increased expression (34):
- S100P (S100 calcium binding protein P)
- SERPINE2 (serpin family E member 2)
- F2RL1 (F2R like trypsin receptor 1)
- MXRA7 (matrix remodeling associated 7)
- ITM2A (integral membrane protein 2A)
- PRSS3 (serine protease 3)
- HSPB8 (heat shock protein family B (small) member 8)
- TUBA1A (tubulin alpha 1a)
- TSPAN8 (tetraspanin 8)
- DDC (dopa decarboxylase)
- VCAM1 (vascular cell adhesion molecule 1)
- SFRP1 (secreted frizzled related protein 1)
- 1060P11.3
- TCN1 (transcobalamin 1)
- GLRX (glutaredoxin)
- FHL1 (four and a half LIM domains 1)
- OAT (ornithine aminotransferase)
- LYZ (lysozyme)
- MUC5AC (mucin 5AC, oligomeric mucus/gel-forming)
- G0S2 (G0/G1 switch 2)
- ALDH1A1 (aldehyde dehydrogenase 1 family member A1)
- IGFBP7 (insulin like growth factor binding protein 7)
- DCN (decorin)
- CHIC2 (cysteine rich hydrophobic domain 2)
- PLS3 (plastin 3)
- VNN1 (vanin 1)
- CXCL14 (C-X-C motif chemokine ligand 14)
- RGS5 (regulator of G protein signaling 5)
- HBB (hemoglobin subunit beta)
- CRYZ (crystallin zeta)
- FABP4 (fatty acid binding protein 4)
- TSPAN13 (tetraspanin 13)
- HSPA2 (heat shock protein family A (Hsp70) member 2)
- S100A8 (S100 calcium binding protein A8)

Decreased expression (13):
ACSL3, CXCL13, CXCR4, HNMT, LDLR, PIK3CA, PPP2R5E, PRSS21, SDC1, SLC25A6, SNX7, SPEN, TRIB3

Gene list: BRD-K79554012_-666_A375_6.0_h_10.0_um
